# CPC015 A375 6H-procarbazine hydrochloride-10.0

Organism: Homo sapiens
Source: Enrichr library LINCS L1000 Chem Pert
Set type: genes differentially expressed after treatment with a drug or compound
Resource: https://clue.io/

Up-regulated or higher (38):
- BCL7A (BAF chromatin remodeling complex subunit BCL7A)
- APOOL (apolipoprotein O like)
- TAF6 (TATA-box binding protein associated factor 6)
- PTPN13 (protein tyrosine phosphatase non-receptor type 13)
- FLT1 (fms related receptor tyrosine kinase 1)
- COPZ1 (coat protein complex I subunit zeta 1)
- IGFBP1 (insulin like growth factor binding protein 1)
- IQCH (IQ motif containing H)
- IFI44L (interferon induced protein 44 like)
- LARS2 (leucyl-tRNA synthetase 2, mitochondrial)
- OR10J1 (olfactory receptor family 10 subfamily J member 1)
- NPAS2 (neuronal PAS domain protein 2)
- RXRB (retinoid X receptor beta)
- CYLD (CYLD lysine 63 deubiquitinase)
- TIMM9 (translocase of inner mitochondrial membrane 9)
- HFE (homeostatic iron regulator)
- MAPKBP1 (mitogen-activated protein kinase binding protein 1)
- OLFML2B (olfactomedin like 2B)
- CLCA2 (chloride channel accessory 2)
- ZNF821 (zinc finger protein 821)
- CDC14A (cell division cycle 14A)
- CEP135 (centrosomal protein 135)
- PPIC (peptidylprolyl isomerase C)
- ST3GAL6 (ST3 beta-galactoside alpha-2,3-sialyltransferase 6)
- PPIB (peptidylprolyl isomerase B)
- ASIC2 (acid sensing ion channel subunit 2)
- ICMT (isoprenylcysteine carboxyl methyltransferase)
- BAG3 (BAG cochaperone 3)
- IGHM (immunoglobulin heavy constant mu)
- RARB (retinoic acid receptor beta)
- HMGN2 (high mobility group nucleosomal binding domain 2)
- KAZN (kazrin, periplakin interacting protein)
- PPID (peptidylprolyl isomerase D)
- ZNF862 (zinc finger protein 862)
- DDX47 (DEAD-box helicase 47)
- ITGA10 (integrin subunit alpha 10)
- ATP6V0E1 (ATPase H+ transporting V0 subunit e1)
- GAS2 (growth arrest specific 2)

Down-regulated or lower (41):
ACVR1B, ALDH3A2, ALG8, ANKLE2, ANKRA2, AP2B1, ARL6IP1, BAZ2A, BCLAF1, CALHM2, CDHR1, CEBPD, CLCA2, CPNE6, CRX, DDR1, DICER1, ERBB2, FERMT2, FTSJ1, GYG2, H2BC8, HSPA13, IDH2, IKBKB,
KANSL2, KCNK7, KLHL27, LHCGR, LMF2, MTCL1, NFIB, OGT, PRDX6, PRPF18, SPICE1, TALDO1, TANC2, TEX10, TOMM70, USP22
